LPHN1 knockdown 96h HT29
Homo sapiens, Enrichr library L1000 Kinase and GPCR Perturbations

Set type: genes differentially expressed after knockdown, knockout, mutation or overexpression of the named gene
Resource: https://clue.io/

Up-regulated or higher (300):
VPS53, GAR1, AAK1, CACNA1B, MTREX, TFDP2, POLR2C, MTF1, RGSL1, C1orf116, CA5A, BRCA1, MRPL19, MTF2, KRT36, SGPL1, SLC9A7, VEZT, DHX40, GSTCD, SPI1, RASAL1, RBM23, ABHD18, RTF1,
ZIM2, TBC1D31, TOMM34, TAS2R14, HSD11B2, IQSEC3, LYPLA2, HSD11B1, TCF12, NENF, IGLV4-60, STRN3, HIF3A, SIM2, PYHIN1, PPP1R12B, ACIN1, MAX, NTRK3, PIGQ, GPT, ABCB4, PSMA3, TRAPPC6A, DRICH1,
FKBP8, CEBPG, RNPS1, ARFGEF2, FOXRED2, WDR77, DEF8, DMD, ANGPT1, THOC2, UPK1A, SORBS2, FGF12, DIAPH2-AS1, FHL5, JAG1, SMU1, CXCL9, SMR3A, FCGR2A, MED6, PPP2R2B, ANKRD34C, HSPBP1, MATN1,
STX11, FAN1, NDUFAF5, SIGLEC9, DNAH2, SMOX, ZNF287, USP22, SOX30, STAM2, SPAG6, ETV2, LETM1, PIAS1, IDS, DIAPH1, SSX1, FGF22, PCDHGA8, DAXX, PRORP, ZNF750, COQ7, GATAD1, ABCC2,
MEP1B, ASH1L, REPS2, HNRNPL, AKAP3, ERH, BBS1, CPSF4, MCM3AP, KLHL18, PRKAG2, MED27, SLC6A2, TAP2, TMPO, KCTD20, PDE3A, TNFAIP2, FUT2, RARB, CFAP70, CBLN1, STIMATE, ANKRD26, NAALADL1,
MAL, OSER1, USP29, TOP3A, PSMB10, SNW1, ARPC1A, RIOK2, SERPINB8, IGF2BP3, GIN1, PNPLA3, LRIF1, TTR, GGA2, SMIM8, DNAH7, TSC2, ATP5ME, IL19, MTMR7, BIN3-IT1, SUV39H2, EXTL2, TF,
LAS1L, KIAA0509, ELOVL6, REPS1, RNF39, CST6, MRPL33, TBC1D19, ARNT, DHX38, GFOD1, WFDC2, COL6A3, SCAND2P, MDM2, RIOK3, RAB4B, ULK1, FARSA, DSE, GTF2F1, SCFD1, NINJ2, SLC25A30, ANP32A-IT1,
MIA2, NFATC3, ABO, TBX19, ACRV1, DCAF11, SERPINA7, KRT37, PITPNM1, PDLIM4, GAD2, COMMD9, GPATCH4, CHMP1B, SIDT2, HSPA4L, CALM2, CHRD, GPR37, LOC100507009, CLEC16A, NDUFS6, NUP88, BEGAIN, SPR,
EIF2B3, IFIT1, NCOR1, TTLL5, SCGB1A1, MAP1A, NBN, FAM50B, PLCB1, PCID2, KCNJ14, RAP1GAP, HLA-DOB, MAP3K11, CNOT2, PRKN, H4C5, MTRF1L, SCPEP1, PDCD5, ZZZ3, MLLT10, DPF3, INSL4, CPB2,
CCDC106, F11, SMA4, CLEC4E, DNAJC6, NT5M, SARS2, DGCR11, RNF113A, GPR6, LIPC, ACTMAP, MECOM, MARCHF5, THUMPD1, SCMH1, DLX6, SIRAL2, MOSPD3, ZSWIM1, RAB2A, HMGCS1, INPP5B, ARL15, OR5I1,
AREL1, GULP1, ARHGAP5, NECAB3, ECH1, SLC22A7, AIP, SEC24D, LOC100131510, SCN10A, NUDC, TRIM15, SHOX, OR7E36P, LRRC31, SUPT5H, ELL2, DYNC2LI1, MXD1, PRDM2, CYP2B6, EGOT, ZBTB43, KCND3, PKDREJ,
HCG4B, MARK3, PLCD1, TYRO3, PSG7, TUBA8, CBX4, SLC43A1, SNRNP40, ASF1A, CIRBP, CDKN2C, ROS1, FCER1A, CSF3R, NOCT, HPSE2, RLBP1, RPRD2, DCAF16, CPN1, LIMK1, ASGR1, BRAF, NXF2

Down-regulated or lower (300):
ACTR1B ACYP1 ADAM18 ADAMTS7 ADGRG6 ADIPOR2 AMDHD2 ANKRD1 ANKS1B ANXA2P1 AP2B1 APOL2 ARHGAP1 ARHGEF28 ARMCX6 ASB4 AURKB AZGP1P1 BAG3 BCKDK BCL2 BCL6 BCS1L BICDL1 BIRC7
BMP8B BNIP3 BORCS8 BRD7P3 BRF1 BTD C22orf46P CABP5 CACNA1G CAVIN1 CCAR2 CCDC86 CD164 CD3G CDC42EP2 CDK10 CENPO CFAP298 CFAP410 CFL1 CLEC1B CNOT3 COL19A1 CORO7 CRTC3
CTRB2 CUL4B CXCR3 CYCS DBI DBNDD1 DCTN4 DEPP1 DERA DGCR6L DGKI DGKQ DHRS12 DHX34 DHX9 DIS3 DLX4 DNAJC13 DSPP EFNA5 EHMT1 EIF2B5 ELL ELOA2 EXOC6B
F2RL1 FAM124B FAM66D FDXR FEM1B FGF20 FICD FLJ11710 FLJ20712 FOXB1 FOXD3 FOXN1 GABRG3 GADD45B GIPR GLI1 GLO1 GLP2R GPER1 GPR135 GPR176 GRIK1 GRIN2D GRK5 GRM7
GSC2 GTF2H2B GTF3C5 GYG2 H2BC13 H4C7 HACD3 HERC4 HES2 HIC1 HIRIP3 HIVEP1 HOXD13 HTR2C HTR7 IAPP IFNA6 IFT81 IL12B IL18RAP IL23A IL5 INPP5E IQCC ITGA9
ITGB4 JADE3 JAK1 JAK3 JPH2 KCNH1 KCNJ13 KIAA1661 KLRK1 KRT33B KRT85 KSR1 LBX1 LDHB LLPH LOC100287483 LOC100505870 LOC100507619 LOC282997 LPAR2 LY9 MAGEB1 MAP7D3 MAPKAPK5-AS1 MBL1P
MBOAT7 MDFI MED17 MED4 METTL4 MFAP1 MIP MLX MMP16 MORF4L2 MTERF1 MUC13 MYL12B MYO16 MYO1F MYO5A NAB2 NABP1 NDST4 NDUFB2 NDUFB7 NKX6-1 NPHP1 NTN3 NTS
NUDT9 NUP50 OPCML OR12D2 ORC5 PAIP1 PAPSS1 PAX3 PCCA PCDHB12 PCDHB17P PEX1 PEX14 PFKFB3 PGAP3 PHAF1 PIN1P1 PIN4 PJA1 PLA2G1B PLPP3 PLXNA1 PNO1 POLR3E PPP6R1
PPY2P PRDM13 PRDM16 PRDM9 PRKY PSMA2 PTPN1 PTTG2 PUS7 PXN RAB7A RAP2C RASA3 RAX RGS11 RIC8A RPL13 RPL37 RPL7A RPS13 RPS15A RPS20 RPS24 RRN3P1 RSU1
RXYLT1 S100A13 SACK1E SCN9A SDK2 SEC16A SETD3 SIGLEC15 SLC18A1 SLC35F2 SLC47A1 SLC52A1 SLC5A5 SLC66A3 SLFN12 SMPDL3B SNED1 SNTB2 SOX1 SPATA6L SRD5A3 SSTR5 ST8SIA2 ST8SIA3 STAT1
STEEP1 SUCO SUOX TAF11 TBX6 TCP10L3 TM2D3 TMT1A TNFAIP3 TNIP1 TNKS TOR4A TRAPPC2L TRBV10-2 TRIM48 TRMU TRPA1 TTN TUT1 UBTD1 UBXN2B UBXN4 USP39 UTF1 UTY
VANGL1 VAPA VCX2 VPS16 VPS26C WASHC3 WASHC5 WFDC1 WNT1 WNT3 ZBTB17 ZBTB7C ZFR2 ZNF142 ZNF174 ZNF180 ZNF184 ZNF202 ZNF276 ZNF345 ZNF442 ZNF556 ZNF606 ZNF696 ZPR1P1
